Organism: Homo sapiens
Source: Enrichr library LINCS L1000 CRISPR KO Consensus Sigs
Set type: genes differentially expressed after knockdown, knockout, mutation or overexpression of the named gene
Resource: https://maayanlab.cloud/sigcom-lincs/#/Download

Up-regulated or higher (247):
ABCB1, ABCG2, ADM, AGT, AGTR1, AMMECR1, APLP1, APOBEC3B, AQP3, ARMCX2, ASNS, ASS1, ATP5IF1, BAMBI, BBOX1, BCL11A, BMP7, BOP1, BRINP1, CA11, CARMIL1, CASP10, CASP2, CAST, CCDC88C,
CD44, CDC20, CDHR1, CEBPG, CEBPZ, CEMIP, CHGA, CHGB, CHL1, CLASRP, CLCN4, CLNS1A, CLTB, CNR1, CRABP1, CRYAB, CSGALNACT1, CSNK1G3, CUTA, CXADR, CXCL1, CXCL12, CXCL14, CXCL5, CXCL8,
DCLK1, DEPTOR, DLX5, DNAJC12, DNAJC6, DNMT3B, DSC1, DSG1, DUOX2, DUSP2, E2F2, EDN3, EDNRB, EGR1, ELL2, ENOPH1, ERLIN2, ERP29, F12, FABP1, FABP7, FBXW7, FCGBP, FGF1, FGF13,
FRS2, FST, GAL, GAP43, GFAP, GNA13, GNAS, GPA33, GPM6A, GPRC5B, GRAMD2B, GRIA1, GRIA2, GSK3B, HDAC9, HEY1, HLA-B, HSD17B2, HSP90AB1, HSPA8, IER5, IFITM1, IFRD2, IKBKE, IKZF5,
IL27RA, IL6R, IMPDH2, INPP5F, IRX5, ISG20, JAG1, JCHAIN, JMJD6, KBTBD11, KCNJ16, KCNJ3, KRT14, KRT17, KRT20, L1CAM, LGALS4, LOX, LRP4, LSM5, LY75, MAB21L1, MAB21L2, MAGI2, MAP1B,
MAP2K6, MAP7, MEF2C, MEP1A, MET, MIA, MKNK2, MMP3, MOAP1, MT1X, MUC2, MYT1L, NARS2, NAV2, NCDN, NEFM, NELL2, NES, NFKBIE, NMNAT2, NPTX2, NRN1, NSG2, NTRK2, NTS,
OLFM1, OLFM4, OLFML2A, OSBPL10, OXA1L, PADI2, PAK1, PCSK1, PDCD4, PDLIM4, PDZK1IP1, PEG10, PGF, PGLS, PHACTR1, PI3, PIGR, PLAC8, PLEKHB1, PLK1, PLP1, PMP2, POLR1D, POU2AF1, PPA1,
PPP1R15A, PRR7, PRTN3, PRUNE2, PSMB8, PTPRZ1, PTX3, PUF60, QDPR, RAP1GAP2, RCAN1, REG3A, RELB, RET, RIMS3, RPL36, RPS4Y1, RRAGC, RSRC2, RTN2, SCAND1, SCG2, SCG3, SCN3B, SELENOP,
SERPINI1, SH3GL2, SHC1, SI, SLC25A13, SLC25A46, SLC25A6, SLC26A3, SLC2A5, SLC7A1, SNAP25, SNAP91, SPATA20, SPINK4, SST, STC1, STMN2, SUPV3L1, SV2B, SYT1, TAC1, TCTA, TENT5A, TFF1, TG,
TGFBI, TKT, TNC, TNFSF11, TRAF3IP2, TRIM36, TRIP6, TUBA4A, TUBB2A, TUBB2B, UGT2B17, UROD, VIM, VOPP1, VPS51, VSNL1, ZBTB18, ZC3H12A, ZFP36L2, ZG16, ZIC1, ZNF140

Down-regulated or lower (248):
CXCL10, GLUL, TYROBP, C1QB, AOC3, RBP1, GMPR, TSPYL5, C7, KANK2, CD163, HOXA5, NR4A1, GZMB, PAFAH1B1, ALDH1A1, UCHL1, RGS1, LRP1, CCL4, GOLM1, CST3, PTGIS, TRIM13, FBLN5,
MEIS2, EXPH5, CLEC11A, ACSL1, PAPSS2, PEG3, DHRS3, MMP9, MPZL2, FN1, ITGB2, IGFBP5, DHRS2, BGN, FTH1, RACGAP1, TMX4, ADIRF, VPS72, GSTA4, TPSAB1, SLC27A3, IFI30, ESPL1, NFATC3,
PGC, ALDH3A1, PDZD2, HOPX, ALOX5, KRT8, PLEKHO1, IKZF1, TMED5, PCDH17, PACSIN3, WIPF1, MS4A4A, MGP, ANXA3, SLIT2, CLEC7A, AQP9, IL1R1, NRP1, SAMSN1, PHLDA1, PDGFRL, MYBL1, PRKAR2B,
CYB5A, IL1RN, MLPH, CD9, SLC24A3, CRNN, TMEM230, PDE8A, ALDH3A2, ADH1B, LEF1, CADPS2, EGFL6, MECP2, ADI1, PMM2, SLC39A8, THBS4, CYP4B1, KRT19, SCD, DCN, FMOD, DPT, RNF130,
ABCC4, CTSH, GPR171, EMP1, PCNA, NINL, ALDH1A2, KRT18, MS4A6A, PRF1, GZMA, BLNK, MECOM, GPR65, CRISP3, ZNF264, RRM2, CTNND1, AGR2, FBN1, PPP1R7, VWF, SERPINA1, AHR, HYOU1,
CXCL9, RNASE1, SYNPO, RHOB, SYNE1, PTGER3, GATA2, GINS1, APMAP, KMO, ISLR, SCNN1A, SLC31A2, C5AR1, TGM2, PSMF1, MOXD1, IL7R, TSPAN13, TCF21, ZFP36L1, ZBTB20, CCL5, MYO5C, AKR1C2,
C1QA, DAPK1, SOD2, MFAP4, VCAM1, COL6A3, DLC1, EPHX1, LYZ, SPART, SPARCL1, CSF2RB, FGG, QKI, CCL19, CCR1, HPGD, FGL1, FBLN1, ZW10, BCL2L1, S100P, NPIPB3, NR2F1, IGFBP2,
G0S2, PDXDC1, TACSTD2, GULP1, CLU, LTBP1, MEIS1, DEFA4, NTAN1, CSAD, DPYSL2, OGN, FABP4, NFATC4, MELK, CISH, SFRP4, SNX5, HMGB3, SFTPC, PTGER4, ALDH1A3, TBC1D8, HSD11B1, CRIP2,
RGCC, WT1, IGF1, HMGCS2, ABHD2, ZFPM2, RRBP1, TNS1, RARRES2, SERINC5, HLA-DPA1, SEC23B, MMP2, KRT7, AEBP1, GAS7, CD14, NAGK, IQGAP2, SH3BGRL, PDGFC, TPSB2, MN1, CDH5, FXYD6,
CHP1, CD93, SFTPD, ZNF185, PALMD, CILP, STEAP1, IL2RB, HOXB2, ZSCAN18, LAMP5, STK10, CCL2, CES1, MARCO, CD52, ALDH2, CEACAM6, FCER1G, NOTCH2, TMEM123, LTF, NKG7

Gene list: HSD17B7
